Organism: Homo sapiens
Source: Enrichr library LINCS L1000 Chem Pert
Set type: genes differentially expressed after treatment with a drug or compound
Resource: https://clue.io/

Up-regulated or higher (33):
BBS4, COCH, DTNB, SEMA3B, CLTB, BPESC1, ATRX, PLEKHM1, KCNS3, ATP8B2, POU3F2, RENBP, ACTL7A, CEP85, HADHB, PEX5, ARID1A, ADA, ATP6V1E1, CHIC2, FASTKD1, KNL1, BBX, DKC1, PPAN,
CAND1, GOLPH3, DVL2, LAPTM4B, AP3S2, ADCK2, CASP6, BNC2

Down-regulated or lower (60):
- ABCC6 (ATP binding cassette subfamily C member 6)
- ABR (ABR activator of RhoGEF and GTPase)
- ACAP1 (ArfGAP with coiled-coil, ankyrin repeat and PH domains 1)
- ADCY9 (adenylate cyclase 9)
- ADM (adrenomedullin)
- ADSL (adenylosuccinate lyase)
- AK2 (adenylate kinase 2)
- AKAP13 (A-kinase anchoring protein 13)
- ALMS1 (ALMS1 centrosome and basal body associated protein)
- ARPC2 (actin related protein 2/3 complex subunit 2)
- ASIC2 (acid sensing ion channel subunit 2)
- ATG9A (autophagy related 9A)
- ATP8A1 (ATPase phospholipid transporting 8A1)
- B9D2 (B9 domain containing 2)
- BMP7 (bone morphogenetic protein 7)
- BTK (Bruton tyrosine kinase)
- CACNB2 (calcium voltage-gated channel auxiliary subunit beta 2)
- CALM1 (calmodulin 1)
- CCDC106 (coiled-coil domain containing 106)
- CCDC30 (coiled-coil domain containing 30)
- CCHCR1 (coiled-coil alpha-helical rod protein 1)
- CCL5 (C-C motif chemokine ligand 5)
- CLN5 (CLN5 lysosomal BMP synthase)
- CREB3L1 (cAMP responsive element binding protein 3 like 1)
- CYBB (cytochrome b-245 beta chain)
- CYLD (CYLD lysine 63 deubiquitinase)
- CYP4A11 (cytochrome P450 family 4 subfamily A member 11)
- DBP (D-box binding PAR bZIP transcription factor)
- DCAF11 (DDB1 and CUL4 associated factor 11)
- DDX31 (DEAD-box helicase 31)
- DNMT1 (DNA methyltransferase 1)
- EHMT1 (euchromatic histone lysine methyltransferase 1)
- FBXO9 (F-box protein 9)
- FUBP1 (far upstream element binding protein 1)
- GUF1 (GTP binding elongation factor GUF1)
- HK1 (hexokinase 1)
- HLA-DRA (major histocompatibility complex, class II, DR alpha)
- HMGCR (3-hydroxy-3-methylglutaryl-CoA reductase)
- HMOX1 (heme oxygenase 1)
- HNRNPH2 (heterogeneous nuclear ribonucleoprotein H2)
- HTR5A (5-hydroxytryptamine receptor 5A)
- INPP1 (inositol polyphosphate-1-phosphatase)
- INPP4B (inositol polyphosphate-4-phosphatase type II B)
- ITCH (itchy E3 ubiquitin protein ligase)
- ITGA8 (integrin subunit alpha 8)
- JMJD7 (jumonji domain containing 7)
- KBTBD2 (kelch repeat and BTB domain containing 2)
- LIN7A (lin-7 cell polarity scaffold A)
- NVL (nuclear VCP like)
- PLEKHH3 (pleckstrin homology, MyTH4 and FERM domain containing H3)
- PPIL2 (peptidylprolyl isomerase like 2)
- RXYLT1 (ribitol xylosyltransferase 1)
- SFRP1 (secreted frizzled related protein 1)
- SKIC2 (SKI2 subunit of superkiller complex)
- STAMBP (STAM binding protein)
- TEAD3 (TEA domain transcription factor 3)
- UBE2J1 (ubiquitin conjugating enzyme E2 J1)
- VAV3 (vav guanine nucleotide exchange factor 3)
- ZWINT (ZW10 interacting kinetochore protein)
- ZXDB (zinc finger X-linked duplicated B)

Gene set: CPD001 PC3 24H-methyldopa (l,-)-10.0
